Set: CPC014 MCF7 6H-s1266-10.0
Species: Homo sapiens
Database: Enrichr library LINCS L1000 Chem Pert
Set type: genes differentially expressed after treatment with a drug or compound
Resource: https://clue.io/

Up-regulated or higher (70):
ADAM11, ADAMTS7, ADCYAP1, ADSL, AGK, AKAP13, ANKMY1, AP3B1, AP3S2, ARID5B, ASTE1, ATAD2, ATF2, ATN1, ATP6V1C1, BIRC2, CACNA1G, CALD1, CALU, CAPN10, CBLL1, CCKBR, CCL5, CCNA2, CCND2,
CCNF, CCT6A, CEBPD, CENPN, CFH, CLEC4A, CRELD2, CRYZ, CSAD, CSNK1A1, CUL5, CXCL3, CXCL5, DACT1, EBNA1BP2, EBP, EI24, EIF1AX, ENTREP3, EPOR, ETV2, FAM182B, FBXO9, FDFT1, FXN,
GNAI2, GPER1, GTF2H3, H1-10, HK1, HTRA2, INE1, MNAT1, NR0B1, NR0B2, NVL, PDLIM2, PRR14, RAC2, RELB, SMNDC1, SPAG7, TLCD3A, TP53, WSB1

Down-regulated or lower (40):
PLXNA1, IGHM, DENND1A, ALOX12, CREB3L1, CREBL2, CRYGC, SESN1, ECEL1, RFX1, CD44, HSPH1, HPRT1, AKR1B1, CYLD, KLHL21, CBFA2T2, ABHD2, CA12, SIKE1, CHMP6, NUSAP1, ALOX12B, FRS3, ARHGAP28,
PLSCR2, RFPL2, ZNF586, NREP, FNBP1, INAVA, HERC6, GFRA2, SLC3A2, MELK, CDK10, EED, ANO10, BSPRY, DNAJC9
